# DKC1

Organism: Homo sapiens
Source: Harmonizome dataset LINCS L1000 CMAP CRISPR Knockout Consensus Signatures
Set type: gene perturbation
Association: gene-gene associations by differential expression of gene A following perturbation of gene B
Measurement: gene expression by L1000 assay

dyskeratosis congenita 1, dyskerin. This gene functions in two distinct complexes. It plays an active role in telomerase stabilization and maintenance, as well as recognition of snoRNAs containing H/ACA sequences which provides stability during biogenesis and assembly into H/ACA small nucleolar RNA ribonucleoproteins (snoRNPs). This gene is highly conserved and widely expressed, and may play additional roles in nucleo-cytoplasmic shuttling, DNA damage response, and cell adhesion. Mutations have been associated with X-linked dyskeratosis congenita. Alternative splicing results in multiple transcript variants. [provided by RefSeq, Jan 2014] (NCBI Entrez Gene Database, 1736)

Increased expression (250):
SSBP2 XPO7 SELL ADO SORL1 SPARC KYNU S100A8 TACSTD2 SLC15A2 BEX4 LAT2 RPS4Y1 VCAN CPVL CSGALNACT1 DEFB1 UGT2B28 CRISP3 HBD FHL1 THBS2 NUDT9 IL6ST S100A9
SLC1A1 AOX1 GLDC GPX3 F5 CSTA ZMAT3 ELK3 PROM1 EIF1AY NEBL C5AR1 HACD1 COL10A1 MAL GNAS CLEC7A FLRT3 SPINK2 HBB ATP6V1D ADAT1 HMGA1 PNMA8A SLC4A1
RAP1GAP2 CXCL12 DKK3 KCNJ16 MSMO1 CPE C7 MSMB CCR7 CRIP2 FABP7 IL7R CTSS PGD HTRA1 CYBB SKAP2 CXADR LYZ AHSP FGF13 COPS7A FN1 LSM5 SAMHD1
SLC35E3 CRYAB ACTA2 NPY1R TMT1A NCF2 KRT7 DNTT HMGCS1 GLRX5 SLC44A4 SNCA BANK1 MSR1 SLC22A4 GUSBP3 AQP1 BPHL PLBD1 PXDN F2RL1 ASAP1 ALAS2 GUCY1A1 EGR2
EIF2S3 LMO2 LAGE3 RSAD2 NPIPB3 CLEC4A NPL IFI44L CD99 CD36 EPB42 HHEX SLC25A37 CARHSP1 ALDOA HSBP1 RGCC NME4 PITPNC1 PDLIM2 PLXNB2 MRPL57 CLU IFRD2 TMEM230
PHLDA1 FYB1 CSK ZYX WASHC4 TNS1 CD52 VPREB1 ZNF43 ALDH5A1 POLR2I PCSK1N SNHG32 RASSF2 ETFB KCTD12 NREP JPT1 SOX11 NOX4 NTM FCN1 PEA15 ITGB3 ARL6IP5
AQP3 ATOX1 FABP4 RNF114 DDX11 MRPS16 ZNF91 ZNF652 GLUD2 ARRB2 ERG CYFIP2 SERPINA5 PIK3CD LST1 PKD2 EVI2A LAPTM5 F2R CD37 CSPG5 COG7 PRKAR2B CDH6 RRS1
ANXA3 CCDC6 C3 AGT PHB2 TNFRSF12A NQO2 HMBS GSTM3 DNAJA3 TRMT112 IRF7 RIPOR2 ALDH7A1 ZFYVE21 LTF KCNJ15 ACOT9 FLT3 LMCD1 FGG VNN2 SCARB2 TRIM58 HOXC6
CRAT EFEMP2 CDKN1A RNF11 TLR4 HOPX RSL1D1 PEBP1 GUK1 NGRN DCTN4 FCMR DHTKD1 EHD3 RHCG TSPAN31 WWC1 ABLIM1 IGLL1 SMARCA1 LILRA2 ETS2 CREBL2 LDOC1 RNF125
DAXX PF4 ALDH3B1 GPNMB MYH10 RNASE6 GANAB NCBP2 NOP16 PRNP GTF2H2B FGFR3 BBOX1 NRN1 RRAD TNFRSF10B SLC2A1 SUGCT ACP3 PLIN3 SIRPA CD59 H2AZ2 LAMP3 SFRP1

Decreased expression (249):
HSPB1, TFF3, XIC, HPGD, SCGB1D2, TXLNA, PTCH1, HERPUD1, CEACAM1, CHAC1, ENPP2, SCGB2A1, TPSAB1, GRIA2, TPD52, MLPH, PENK, PSMD4, GALNT1, RNASE1, PIR, NFATC3, AGAP1, PLPP3, PMP22,
VEGFA, SNAI2, ASS1, LGR5, JMJD6, PIGR, DDAH1, UGT2B17, CTH, WDR7, CHGA, SFN, RTN2, ACSL5, GNA11, FNDC3B, RHOB, CA12, BTBD3, TMEM176A, AOC1, MSX1, MDK, STC2, MECOM,
GATA6, MEIS2, DUSP2, TTN, SPINK1, JCHAIN, KRAS, HOXD1, PPFIA1, DYNC1LI2, JUNB, ASNS, ANO1, EPHX1, CAV1, RNPS1, CAPN3, DLK1, CRABP1, EFNB2, MKNK1, PLXND1, HAS2, RCAN2, RIMS3,
SCGB2A2, MATN2, GOLPH3L, GSDMB, SPRY2, OLFM4, TMEM176B, SLC26A2, ANP32E, FBLN1, SULT1C2, KLHDC10, MRPS30, KCNJ2, TFF1, CDC20, NPC1, CDH17, SLC26A3, TCN1, FCGBP, ABCG1, TCTN2, ATP6V0A1, SI,
DLX5, HSPG2, SPINK4, DPP4, HMGB2, TOB1, IL11RA, CDSN, MMP12, AGPAT2, GOLGB1, CEACAM7, COL3A1, TBX3, ZNF423, PNISR, GABRP, IGHMBP2, TYMS, CXCL3, GPX2, PTGS2, DDIT3, MMP2, CDK5RAP3,
KRT14, RHOBTB3, WARS1, FAM3C, H2BC9, HOXA11, C1QA, TCEAL9, CEP55, GPR88, RPRD2, SH2D2A, AMIGO2, P2RY14, PAPSS1, SLC16A1, CD69, AGR2, MPPED2, NEDD9, SMC1A, POU2AF1, SIK1, TXNL1, BRCA1,
SMAD2, COL6A2, MRPL9, PDE4A, SRGN, SNRNP70, UXT, FKBP11, PTK7, RNF19B, ISLR, CHP2, ZG16, STXBP6, ELAPOR1, NDC80, HEPH, MEP1A, LYN, LUC7L3, TULP4, MMP1, SPP1, ITPR3, PTP4A2,
CD248, RBM6, THOC1, APOBEC3G, RASIP1, ING3, PRODH, FSTL1, TARS1, TP63, PSMD3, PPIB, ABCA5, NDRG1, SCD5, PAPSS2, GPM6B, BTG3, CTSH, TOX, MYOF, ZZEF1, FGFR1, NCOR2, JAM3,
ACADVL, RBBP7, ACTC1, CLCA1, REG3A, CCL4, HNRNPA1, LAMA4, MMP14, SPEN, ADORA2B, PRAME, NEDD4L, TRIB3, OSR2, THAP12, TARDBP, ACTA1, SERPINB5, GPR37, IGFBP4, PAXIP1, RPS6KA5, PMEL, TLE4,
SLC29A1, CPA3, SUPV3L1, PSMB3, LSS, SEC24A, EMID1, GREM2, GAB2, CENPM, HDAC1, SERPINA1, ZC3H4, EXT1, GOLM1, IFRD1, EPB41L4B, CNN3, TUBB6, SPRY1, NR5A2, BIN1, AKAP9, CDH3

Link: https://ncbi.nlm.nih.gov/gene/1736
